Organism: Homo sapiens
Source: Harmonizome dataset Tahoe Therapeutics Tahoe 100M Perturbation Atlas
Set type: drug perturbation
Association: gene-drug perturbation associations by differential expression of gene following drug perturbation
Measurement: gene expression by RNA-seq

Increased expression (100):
PGK1, CXCL8, FN1, HIF1A, FNDC3B, GBE1, HSPA5, ZNF292, NAMPT, PKM, ERO1A, SOD2, NAV2, CEMIP, MYH9, BHLHE40, CD109, CCNL1, MMP12, ANXA5, EEF2, THBS1, LDHA, KCNMA1, WSB1,
GOLGA4, HNRNPA2B1, NUP58, ATP13A3, RAB1A, HOOK2, MCTP2, ICAM1, FLNA, MMP2, BNIP3L, GPCPD1, OGT, SPOCK1, ESYT2, LMAN1, HSP90AA1, ADM, RLF, RBPJ, FLNB, NAP1L1, IARS1, RAD23B, PPP2R2A,
KDM5B, USP3, FAM13A, PDIA3, SRP54, EEF1G, TRPM7, OGA, LCORL, ANKRD11, SPTBN1, DYRK1A, BNIP3, CYLD, XPO1, TAF1D, KMT2C, WAC, NONO, UBA6, SPAG9, YEATS2, KDM3A, INSIG2, FBXO32,
FTH1, SNAPC1, ARL8B, ADNP, TRIO, TRA2A, HELZ, GRB10, SLC2A3, PAG1, STC1, NEDD4L, SDC4, MYOF, FGFR1, RPL11, BTAF1, NCKAP1, PPME1, DENND4A, CALU, UBA2, CDC73, KIF5B, FNIP1

Decreased expression (100):
FRMD4A, PSD3, COL1A2, TMSB10, COL1A1, VIM, SPARC, TIMP3, FTL, NRP1, PALM2AKAP2, HLA-B, VCL, IFI6, GLIS3, TPM4, ZEB1, CD44, ASPH, COL5A3, HPCAL1, NAV1, LRRFIP1, ZBTB20, WWTR1,
B2M, PITPNC1, APCDD1L, HMGA2, PARP14, SVIL, SP100, TMEM178B, PMP22, VEGFA, AGAP1, TIMP1, MAML2, PTPRG, ZBTB38, PMEPA1, CST3, EIF4G3, ZSWIM6, EXT1, HIVEP3, MX2, IQCJ-SCHIP1, PHF14, EGR1,
RRBP1, PTMA, SERPINE1, VMP1, SETBP1, ATM, PTPRE, COL6A2, FBN1, TGFB1, IGFBP5, EIF2AK2, RABGEF1, SLIT2, IFITM3, SAMD9, BBS9, DCBLD2, FHIT, IGFBP3, AHNAK, EPSTI1, NPAS2, ETV6, EHBP1,
ITGA1, AKAP13, ZFP36L1, IMMP2L, MAML3, ANKH, CAPZB, TSPAN9, RCOR1, C1R, IFI16, GNB1, MYADM, HERC4, CHD9, MARCKS, ITGA11, COL4A1, MMP14, MYO9A, ACTN1, IFIH1, FNDC3A, ITGB3BP, MSN

Gene set: Glycyrrhizic acid_RPMI-7951
Glycyrrhizic acid perturbation in RPMI-7951 cell line (Tahoe Therapeutics)
